CRCGN014_HEPG2_3H:F02
Homo sapiens, Harmonizome dataset Carcinogenome Chemical Perturbation Carcinogenicity Signatures

methyl parathion 40.0 um perturbation at 3 h in HEPG2 (Carcinogenome)

Set type: small molecule perturbation
Association: gene-small molecule perturbation associations by differential expression of gene following small molecule perturbation
Measurement: gene expression by L1000 assay

Increased expression (83):
SFTPB, PPARG, CIAO3, CYCS, INTS3, STK10, EVL, MYLK, LCN2, ADRB2, TRIM13, AMDHD2, RRS1, PIP4K2B, BZW2, PHKA1, CEBPZ, NUDT9, MEST, TEX10, KCNK1, FZD7, ZBTB18, LIN7B, CHN1,
SOX14, CPLX2, TGFBR2, PYGO1, MTNAP1, CWC25, MTNR1B, PID1, CD101, GZMH, PKN1, OR3A1, SPCS2, IKZF1, GZMK, C5AR2, ADAMTS12, DARS2, PKD2L2, ACOXL, SORBS3, CCR6, IFNA2, NTN3, ZNF208,
H2BC17, THAP12, DAND5, ADRA1B, EMSY, ANKRD40CL, KRT20, MLNR, PCDHGA11, OR2J2, NHERF2, BRINP1, NUDT1, OTUD7B, MCF2, ZBTB7C, B3GALT1, RFXAP, POU6F2, CRX, ARSA, THNSL1, OPRK1, CCDC144A, RSF1,
MAPKAPK2, ST8SIA2, CABP5, IMPG1, PBOV1, KLRB1, EFNB1, FBXO24

Decreased expression (21):
- PCNA (proliferating cell nuclear antigen)
- ADI1 (acireductone dioxygenase 1)
- PRPF4 (pre-mRNA splicing tri-snRNP complex factor PRPF4)
- CNDP2 (carnosine dipeptidase 2)
- LDHD (lactate dehydrogenase D)
- VAT1 (vesicle amine transport 1)
- ST6GALNAC2 (ST6 N-acetylgalactosaminide alpha-2,6-sialyltransferase 2)
- IARS2 (isoleucyl-tRNA synthetase 2, mitochondrial)
- C2CD5 (C2 calcium dependent domain containing 5)
- COG2 (component of oligomeric golgi complex 2)
- FBXO7 (F-box protein 7)
- CCNB2 (cyclin B2)
- SNX11 (sorting nexin 11)
- HMGCS1 (3-hydroxy-3-methylglutaryl-CoA synthase 1)
- EIF5 (eukaryotic translation initiation factor 5)
- TRIB3 (tribbles pseudokinase 3)
- MACF1 (microtubule actin crosslinking factor 1)
- TLCD3A (TLC domain containing 3A)
- CLTB (clathrin light chain B)
- OXA1L (OXA1L mitochondrial inner membrane insertase)
- SNX5 (sorting nexin 5)
